Levocabastine-Hcl
Homo sapiens, Enrichr library LINCS L1000 Chem Pert Consensus Sigs

Set type: genes differentially expressed after treatment with a drug or compound
Resource: https://maayanlab.cloud/sigcom-lincs/#/Download

Up-regulated or higher (243):
ABCA8 ABLIM1 ACAA1 ACSL1 ADAM9 ADCY2 ADRB2 AEBP1 AGT AHR AKAP7 ALDH4A1 AMD1 ANGPT1 AOX1 ARPC1B ASPN ATF3 ATP10A ATP5F1C BEX4 BGN BHMT2 C1R C1S
C2CD2 C3 CA2 CAMK2N1 CAPN2 CASP10 CASP4 CCDC86 CCL20 CD93 CDC20 CDCA4 CEBPB CES1 CFH CHI3L2 CHST2 CLIC5 COL10A1 COX7A1 CP CPVL CRISPLD2 CTNND1 CTSK
CTSO CX3CR1 CYB5R3 CYCS CYP1B1 DAPK1 DCHS1 DCN DEFB1 DKK2 DLC1 DLD DMAC2L DNAAF5 DNAJA3 DYNLT3 ECM2 EDEM1 EIF3B ELN ELOVL2 ELP5 EOGT EPCAM EPHX2
ERAP2 ERBIN EZR F5 FADS1 FBLN5 FBXO2 FEZ1 FGFR3 FKBP11 FKBP9 FNBP1 FOXD1 FOXO1 FSTL1 FXYD6 GALNT11 GLDC GNPTAB GPX3 GPX7 HCLS1 HLF HOXB2 HTATIP2
ID4 IER5 IKZF1 IL6R ISYNA1 ITM2C ITPR3 JAG1 KAZN KCTD12 KRT19 LAMA4 LAPTM4B LAT2 LBP LEPR LGALS2 LHFPL6 LIMCH1 LPAR6 LRRC15 LTBP3 MAFB MAFF MAGED1
MFAP5 MOK MPDZ MTUS1 MYBPC1 MYH10 MYO6 MYOF NAMPT NAP1L3 NDUFA3 NDUFC1 NEDD9 NEFH NEK7 NELL2 NFKBIA NHERF1 NLRP2 NNMT NOL11 NOP53 NOTCH2NLA NOTCH3 NPTX2
NQO2 NRCAM NT5E NUDT11 NUP85 OGFOD3 PACSIN3 PAK1IP1 PCSK1N PEG3 PHACTR2 PHLDA2 PHYH PITPNC1 PLA2G2A PLAC8 PLEKHM1 PLSCR3 PNKP PPP2CB PRR5 PTGIS PTPN11 PTPRG PTPRM
PTX3 QKI RAB25 RBM3 RCAN1 RCAN2 RETREG1 REXO2 RGS1 RGS10 RHOD RIPK4 RND3 RNF6 SAMD4A SC5D SCG2 SCRG1 SDC4 SELL SERINC5 SERPINB9 SERPINE2 SFRP4 SIDT2
SLC19A2 SLC26A2 SLC37A4 SLC39A14 SLC4A4 SNX10 SORBS3 SORL1 SPARC SPINK2 SPON1 SPON2 SRPX2 ST6GAL1 ST6GALNAC5 SUN1 TARBP1 TASP1 THBS1 THBS2 THEMIS2 TIAM1 TJP2 TMEM100 TNFAIP3
TNNC1 TPPP3 TRAPPC4 TRIM38 TRIP6 TRPV2 TSC22D2 TSPYL5 UBE2V2 UBE4A UCHL1 USP36 VAMP5 VCAN YME1L1 ZNF281 ZNF331 ZNF512B

Down-regulated or lower (247):
ABCB1, ABCC5, ACSL5, ACTC1, ACTG2, ADAMDEC1, ADAMTS3, AGPS, AGTR1, ALOX5, AOPEP, AP1S1, APMAP, APOD, AQP9, ARF4, ARPP19, ATP2A3, ATP6AP1, BACE2, BASP1, BRCC3, BSG, BST2, CA12,
CACNA1D, CALR, CAPN6, CASP2, CCL11, CCL8, CCNB2, CCNG2, CD320, CD40, CDC42EP3, CDH2, CDKN1B, CEACAM6, CEP57, CFD, CGA, CHIC2, CKS2, CLC, CLEC5A, CLTA, CNN1, CPS1, CRABP2,
CRISP3, CST1, CST7, CTSC, CTSE, CX3CL1, CXCL11, CXCL12, CYP24A1, DACH1, DAD1, DCPH1, DCX, DEFA5, DEFA6, DENND1B, DNAJC12, EEF1D, EGF, EIF2S3, EIF5, ELANE, EPHB2, FABP4, FCER1A,
FCGBP, FERMT1, FGF13, FLNA, FPR3, FUT8, GABRE, GALNT6, GATA6, GATM, GCA, GGH, GLUL, GNAI1, GPNMB, GSTM3, HERC5, HERC6, HILPDA, HK2, HPGD, HS3ST1, HSD17B11, IFI27, IFI30,
IFI44, IFI44L, IFI6, IFIH1, IFIT1, IFITM1, IGFBP2, IL1RN, INPP4B, IRF9, ISG15, ITGB1BP1, ITPR1, JCHAIN, KCNMB1, KDM3A, KHDRBS3, KIF20A, KRT14, KRT5, LDOC1, LHFPL2, LPL, MAMLD1, MAP2K6,
MATN2, MAX, MCAM, MLPH, MMP12, MNDA, MRPS30, MS4A3, MT1G, MUC5AC, MYBL1, MYLK, MYO5C, NCF2, NCK1, NES, NFATC4, NKG7, NOL4, NPRL2, NR1H3, NSDHL, NTRK2, NUSAP1, NVL,
OAS2, OAS3, OGT, OLFM4, OSBPL10, OTULINL, OXA1L, OXTR, PAN2, PCLAF, PCP4, PDCD4, PDE10A, PDE2A, PDZRN3, PHLDA1, PIK3C2B, PIP, PLAAT3, PLAT, PLCB4, PLCXD1, PLEK, PLEKHF2, PLPP2,
POLE2, POLR2I, PPARG, PPP1R9A, PPP3R1, PRF1, PRR16, PRSS3, PSCA, PTN, PTPRN2, PTPRO, QSOX1, RAB1A, RAB5B, RAB5C, RABAC1, RBBP4, REG1A, REG3A, RELN, RGS4, RNF167, S100A14, S100P,
SAMD9, SCG5, SCGB1D2, SCGB2A2, SELENBP1, SGCE, SH3BP4, SIRT3, SLC12A2, SLC16A6, SLC27A2, SLC7A8, SLCO4A1, SPINK1, SPINK4, SPINK5, SRD5A1, SRGN, STK10, STRA6, SULT1C2, SYBU, TBX3, TBXA2R, TCEAL1,
TCIM, TCN1, TESC, TFF1, TFF3, TGFBI, TLR4, TM4SF1, TMEM106C, TMEM45A, TPBG, TPM2, TPSAB1, TPSB2, TRAF5, UBQLN2, UNC13B, WASF1, WT1, ZFP36L1, ZNF589, ZNF804A
